Silenced gene: WDR53
Species: Homo sapiens
Database: CM4AI KOLF21J CRISPRi Gene Perturbation Atlas, Harmonizome

Up-regulated genes (228):
ABHD15, ACSL4, ACSM1, ACSM4, ADAMDEC1, ADAP1, ADGB, ADTRP, AIF1L, ANXA1, APBB1IP, APOBEC3H, ARL5C, ASMT, ATOH7, AVP, BPIFA2, BTK, C9orf152, CA7, CAMK2A, CAPZB, CATSPERZ, CBX8, CCDC78,
CCDC85B, CCDC85C, CCDC9B, CD79A, CFP, CHD4, CHEK2, CHI3L2, CHIT1, CHRNG, CLCF1, CLEC19A, CLEC4A, CLEC4C, CLRN3, CMBL, CNGB1, COX7A2, CPA2, CTDSP1, CTR9, CXCL2, DDN, DDX11, DDX51,
DERPC, DHRS7C, DLX4, DMRTC1, DPPA4, DRC5, DRC7, DRICH1, ECHS1, ECM1, EDN2, EFCAB3, ELAPOR1, EMILIN1, ENPP3, EPSTI1, ERAS, ESPNL, F11, FAM50B, FCGBP, FGF21, FGF8, FNDC7, FRG2C,
FUT3, GABPB2, GALNT9, GALNTL5, GDF3, GFAP, GLRA3, GOLGA8J, GOLGA8T, GPANK1, GPR50, H4C12, HES3, HIGD1C, HMGCL, HMX3, HNF1B, HRH1, HSPB6, HTR1A, HTRA4, HUS1B, IFIT1B, IL10RA, IL17B,
IRF9, IST1, JAK3, KCNA5, KCNE5, KDM5A, KLHDC2, LINC02798, LRRC71, LRRD1, LY6G5C, LY6G6D, LYL1, MAGED4, MAPK11, MARCOL, MATCAP2, MDH1B, MDH2, MGAM2, MMP12, MRGPRE, MRLN, MSMP, MSX1,
MYBPC3, MYH1, NAT16, NEK10, NHLRC3, NLRP10, NMUR1, NOX3, NPAP1, NPPA, NPTX1, NR4A2, NRGN, NTRK1, NUDT8, OAZ3, OIT3, OLIG1, OPRK1, OR10G8, OR2A1, OR52E4, OR52E5, PADI4, PAPOLB,
PATL1, PCDHA13, PCDHGA12, PCDHGC3, PECAM1, PGA5, PHIP, PHYH, PIGK, POLR1H, PRG2, PRG4, PRSS33, PSMA8, PXT1, QRFP, RAMAC, RBM47, RFNG, RNF222, ROBO4, SCNN1D, SERPINB5, SERPINI2, SLC22A16,
SLC25A2, SLC39A5, SLC47A2, SLC4A9, SLC6A12, SLC6A7, SNAI2, SOST, SP7, SPANXB1, SPATA22, SPATA9, SPCS3, SPINT2, SPINT3, SRGN, SRP19, SSMEM1, SUSD2, TAF4, TAFA3, TAS2R43, TBPL2, TDRD10, TENM3,
TEX12, TMEM151A, TMEM156, TMEM267, TMEM272, TMEM42, TMIGD2, TMIGD3, TNFSF13, TNS2, TPTE2, TREH, TRIM7, TRPV5, UGP2, UNC93A, VSX2, ZBTB12, ZCCHC18, ZDHHC11B, ZGLP1, ZNF324B, ZNF396, ZNF442, ZNF492,
ZNF804B, ZNF91, ZP2
